Gene list: CPC014 PHH 24H-BRD-K69852452-10.0
Species: Homo sapiens
Database: Enrichr library LINCS L1000 Chem Pert
Set type: genes differentially expressed after treatment with a drug or compound
Resource: https://clue.io/

Up-regulated or higher (67):
DICER1, CASQ1, CNOT4, HEBP1, COPZ1, DMP1, AKR1C1, MELK, SH3BP5, DDR1, CD81, IMPG1, APOE, DPY19L2P2, CASKIN2, ARL2BP, CBX8, GJB5, GRB10, UBE3B, ARMH3, PLEKHH3, EP300, ANKRD12, ART3,
IFT122, CASP3, ZNF821, POU5F1P4, KDM5A, LRP2, EHMT1, PTK2B, BSPRY, NR4A3, B3GALT2, P4HA2, NPHP4, HSD17B12, CORO1A, ADCY2, CLN3, CD33, IDH1, DOCK2, ACAA2, HLTF, HLF, HSP90B1, ITIH4,
HSF1, ADAMTS6, CHD4, SLC27A3, SLC5A6, BNC2, IDH2, ZNF586, ASAP3, COPZ2, DNAJB1, KCND3, CHMP6, PHGDH, POU4F2, IL6ST, HSPH1

Down-regulated or lower (72):
OR7C1, SLC35F2, PPP1R7, LSM14A, MYLK, OXA1L, GPAA1, IGFALS, NRG1, ASS1, ARHGAP32, DNAJC6, TMEM230, NRSN2, ATP6V0D1, SPINK2, ITGA2B, METTL16, CTNND1, TICAM1, DEGS1, NOS2, LRP3, RHOA, ADAM11,
YWHAE, ATP6V0C, BTN2A1, LINC01565, CDC14B, ARHGAP33, CEP104, GPX3, CCDC25, LINC00472, CIAO3, YKT6, FBLN2, OPLAH, PLOD3, CETN3, ACSF2, ITGA8, CD320, CALY, ATP9A, IGF2R, RNF19A, ATXN7L1, ZSWIM1,
TCF3, HBB, IFI44L, CHODL, ZNF329, CDC14A, NUP133, ATP2B2, APEH, KRIT1, PDE4DIP, PPP1R17, CRHR2, BBLN, GPRASP3, TM9SF2, SGF29, ALMS1, EDN1, STAT5B, CKLF, IDH3G
